K562_NVP-BSK805 2HCl_10µM_24h
Homo sapiens, Harmonizome dataset Sci-Plex Drug Perturbation Signatures

NVP-BSK805 2HCl 10µM perturbation in K562 cell line at 24h timepoint (Sci-Plex)

Set type: drug perturbation
Association: gene-drug perturbation associations by differential expression of gene following drug perturbation
Measurement: gene expression by RNA-seq

Increased expression (500):
MUSK, MTHFR, SLCO2B1, RABGAP1L, RPLP1, STXBP5, PI4KA, GPC5, ACSM3, SQSTM1, ZFPM2, LMBR1, ADGRV1, RPS2, MYO3B, ST8SIA6, RPS8, RPL13A, GMPR, SCD, RPL32, RTN4, VCL, AGAP1, TBC1D5,
ZBTB20, ELOVL6, TCF12, DOCK11, ENOSF1, P2RX1, CDH12, LOC112694756, MBOAT7, FBXL20, HIP1, ENSA, ELF2, TFDP2, RPL19, EPB41, MRPL13, EEF2, ACSS2, TLN1, RREB1, PPP1R9B, TRIM24, DENND4A, PRKAR2B,
PROC, CMBL, LRP12, TMEM135, MFGE8, SCARB1, DLG5, TMEM267, PLCB1, SQLE, ARHGAP6, CTSD, SSBP3, KIAA0319L, NUDT3, HERC1, GALNT5, ZNRF1, ANK3, BCAS3, DENND5A, CDK19, TAPBP, RPS24, KPNA6,
CDR2, CNST, HBE1, RSRP1, HBG1, USP34, NCOA1, LNX1, RPL30, STAT5B, COLGALT2, SLC44A5, TRAPPC9, CREBBP, RPS3, TANGO2, ATG7, LMNA, FTH1, CORO1C, RPL7, PDE3B, RPL23A, RPS6, RPLP0,
ARFGEF2, BMP2K, STAT3, RPS29, ARHGEF12, DYM, RPL15, ABHD5, QPRT, PDS5B, EPS15, RPL14, ATP2A3, ARB2A, HMGCS1, INSIG1, BRAF, ARHGAP24, DMXL1, PRKN, ACTR3C, CPEB1, RPS16, GRIK1, CSDE1,
FUS, TAMM41, MDK, EXOC2, YWHAZ, TRIM56, H3-3B, ATG10, SSH2, LRRC58, MECP2, CFAP70, ANAPC16, ARID1B, CLCN3, NEB, MAPK1, SLC35F5, AARS1, SPPL3, CCND3, NAV1, SH3BGRL3, ATF7IP2, LATS1,
MAP3K5, RHOT1, STX8, ERC1, CPQ, DPY19L3, IMMP2L, DDX17, TNRC18, RPL27A, CAP1, RPL23, APOE, XXYLT1, SPAG9, ASXL2, UQCC1, CLCN6, NBAS, NONO, RANBP9, MAST4, PDS5A, RNF138, LAMP2,
UVRAG, UNK, KIDINS220, SF3B2, USP54, PDLIM5, KIF13B, CELF2, TRA2A, TMEM131, WDR59, NSMCE2, GAB3, KMT2A, SLC25A5, SECISBP2L, THEM4, PTH2R, RPS17, UBE2B, ANXA4, CD63, DNAJC1, KDM1A, SUMF1,
ROBO2, XPO7, RPS6KC1, GALNT10, ARID3A, RTL10, RPL8, STAG2, FNIP2, PPFIA1, CREB3L2, SLTM, RPL18, CHD9, CNNM2, DNAH14, AHI1, ELP4, NOSTRIN, ADD1, ICAM4, OGDH, SMIM14, PRKAR2A, ABHD2,
FOXO3, ATP5F1E, MLLT10, PPP1R12B, ALDOC, ROCK2, SLC38A1, PPP2R5C, ATM, KEL, OXCT1, TLK1, REEP6, RPS4X, RNF24, CPT1A, DOK7, FDFT1, PTPN18, ATXN7L1, PDCD7, OSTC, RNF115, HBG2, VPS41,
ISYNA1, MBNL2, OSBPL9, AOPEP, XRN1, SLC25A1, ANKRD27, DNAJB6, SPAST, UFD1, TUBA1A, PHF21A, GNAQ, EIF2S2, PHC3, PARD3, ZSCAN9, GSR, ZNF586, MYOM1, RAB21, GOLGA2, REST, DNM1L, MVD,
TBL1X, RPS18, PTBP2, ATP5PB, DYNLT1, TMEM230, TAF1B, TEC, DTNBP1, RPL3, RAB40C, ACD, JMJD1C, TXK, RICTOR, SEC22C, UPF3B, WDR37, ZNF431, EIF1, PPP3CC, PNKD, ZNF638, FASTKD1, SEPTIN6,
SYCP2L, PARP1, TENM1, DDX56, TAFA2, DHCR7, ITGA2B, FLOT2, ACLY, ZNF207, SPPL2A, TNKS, CENPP, INTS8, SKI, HNRNPLL, NOL3, ACAD10, USP48, RBFOX2, CYTH3, NEMF, KCTD20, CD164, PXK,
JUP, ADNP, GGA3, CMC1, SIPA1L3, MFSD11, ASAP3, PSME3IP1, PCYOX1, MYH10, CBFB, ATF5, SUMO1, GOLGA4, RABGEF1, UBA2, BCL7A, RHOG, PDAP1, RPS9, RPL21, NEK7, GPR137, NUCKS1, RAB6A,
FGD6, HNRNPH1, NMRAL1, MINDY3, DEPDC4, ADIPOR2, PPIL2, ERC2, TALDO1, MYO1D, SHARPIN, PWWP2A, CEP57, RPL10A, YY1AP1, APTX, NIPBL, UBQLN1, VAT1, MROH1, SBNO1, SLC22A23, SLC25A16, DAPP1, CFAP161,
TXNIP, ZNF780B, SYNGAP1, SWI5, STIM1, PAPOLA, RPS12, RNF19A, MYO1E, HCFC1, FBXL17, TRIP4, ITPR2, WARS1, ZC3HAV1, ANO10, SFTPA2, ABO, HDAC8, SLC38A6, NUP153, MAPRE2, ITCH, ARF1, STAM,
MTMR14, DENND5B, RNFT2, APPL2, AP3D1, BMPR2, CREB5, NEK1, GSTK1, GPD2, MLXIP, CELF1, PCNT, TXN2, GANAB, PIAS1, ZNF846, MED13, HIC2, NALF1, YIPF2, TOP2B, NHSL3, FAM117A, PHF19,
EIF3G, PHLPP1, DNM1, NUB1, AACS, CASTOR2, PRICKLE1, ATP6AP1, MPZL1, SELENBP1, COG5, RNF130, ZNF765, B4GALT3, CCNI, SMG6, H2AC6, KATNIP, CMTM6, ROCK1, FER, ZNF804A, TSLIG3B, SLC38A9, CTCFL,
GLYAT, ARHGEF11, PPP4R1, EIF2AK3, TIMM17B, RC3H1, SDCCAG8, GTF2IRD2B, ATP8B4, PRRC2B, ZNHIT1, BLVRB, ZNF655, VPS53, EXOSC6, MORC3, DOK3, RBM41, CLOCK, ZNF706, SWT1, BLOC1S6, MCU, COG4, KDM2B,
MAP4K4, ZNFX1, TRIM41, CRTC3, SH3GLB2, NR2C2, LPIN1, ERGIC2, ZC3H12C, TRIR, LAMTOR1, ADNP2, OGA, RO60, ZFAND6, UBB, RBM12B, NBR1, KBTBD2, YARS1, KLF1, H4C8, HDLBP, COMMD10, UTP14C

Decreased expression (500):
MAML2, PRKDC, SMYD3, ACTN4, PRKCA, FBXL13, MARCHF3, ENO1, DIAPH1, HSP90B1, YES1, CENPF, ARL15, FGF13, FHIT, KIF13A, MBNL1, CNKSR3, MKI67, TNIK, MAP4, PRKCB, CALR, SLC2A3, SCN9A,
ASPM, USP15, CALN1, NUP214, ALDH1A2, HSP90AA1, TBL1XR1, ST6GAL1, GRB2, FKBP5, MAN1A1, RHAG, SAMD4A, NR6A1, KRT8, PUS7, TYW1, GNGT1, UBE2L3, ECPAS, KIF14, SAMSN1, ARHGAP11B, FLNA, ANK1,
AFG2A, MSI2, CDC42BPA, FAF1, KCNQ5, SND1, SCFD2, KHDRBS1, MEIS2, FBXW7, PRRC2C, TUBB, URB1, MDN1, ARHGAP21, CHD4, NCAM2, CMSS1, GTF2IRD1, GNPDA1, DLGAP3, KMT2C, TASOR2, RAB11FIP1, RERE,
HSPD1, PSMA1, TIMP1, HSPA5, GBE1, NF1, EIF5B, WWC2, KIF2C, EIF4G1, KIAA1958, BACH2, CERS6, SLC6A6, IGF2BP2, VMP1, YEATS2, DCHS2, EIF4G3, XPR1, AGO3, CDC25C, SMARCC1, SRRM2, STRN3,
FNDC3B, NMU, BCOR, MARCHF7, SLC25A37, ATP2B1, SERPINA2, CDK6, TAF15, FAM168B, ASPH, FOXP1, PMEPA1, PTPN7, JARID2, VTI1A, PLAGL1, ADGRB3, UBAC1, SRPK1, PRELID2, CARD11, ADAMTS3, HPCAL1, SIK3,
GSE1, CLASP1, CMIP, MAST2, TSC22D2, KLHDC10, LIN28B, CEP170, ENPP3, NFIA, IQGAP1, MTDH, IPO7, SEMA4B, BRD4, PLCL1, UBR4, GCN1, AK1, AGPAT5, RNF217, PDIA4, PTGES3, CEP85L, SOS1,
EIF2B3, AAK1, DNAJC5, DDX50, LRBA, XRCC5, CDKAL1, FBXO11, RORA, EXOC6, PARK7, TOP2A, RCOR1, ARID2, IGF2BP3, RHEB, PSMD5, NRIP1, ADGRE5, KAT6A, MBOAT2, IGF2BP1, LIN54, MCM7, SLC16A1,
SFMBT2, PDIA6, RRP1B, LARP1, ZCCHC7, CTSC, PCSK6, RUNX1, RBM15, DNAJC6, ANAPC5, NUSAP1, NR2F2, POLH, RRM1, SEC63, ORC3, CEP85, QKI, DHX15, FAM135A, VARS1, DDX46, STON2, DNMT3B,
KLHL23, SMAP2, ATAD2, RBM6, RNGTT, ZNF609, KIF20B, MYB, MSN, SLC19A1, ESRRB, WDR43, PEAK1, RIPOR3, SLC25A2, CSNK2A2, ACOD1, UNC13D, CUL1, MMS22L, PDSS1, CCNY, GPHN, NDUFAF6, CCT3,
SLC35D4, CCDC57, LIN9, FAM171A1, MTREX, RPRD1A, UBP1, POM121C, PSMD1, ZNF518A, DYNC2I1, EML4, FNBP1, NSD1, UBE2K, ECHDC1, NPLOC4, TANGO6, MICAL3, TACC3, ZFR, PICALM, MARCHF6, EEA1, NUDC,
P4HB, CHML, SERPINB9, RBBP4, SH2B3, PUM3, KHSRP, TNPO2, SRP72, SMC5, CLIP1, WDR33, KIF2A, ZNF124, PKM, PITRM1, SLC20A1, CLSPN, ASCC3, NDC80, MTHFD1L, LDHA, AKAP11, RAB10, DOCK8,
P4HA1, PPIG, ASF1B, BCLAF1, HDGF, FUBP1, ANKRD12, PLIN4, PPHLN1, PDIA3, RPRD2, PTK2B, SACK1A, RNASE3, NFATC3, MIA3, SKA2, NAA25, SMC4, HS3ST3A1, LARP4B, SUPT16H, CDCA8, CCDC138, NUFIP2,
DOCK9, VASP, CCDC91, TMEM181, RNF157, BUB1, NT5C3A, ZNF789, CENPC, CNOT2, USP37, TMEM161B, DNA2, DARS1, CNOT10, TUBA1B, CAMK2G, SMC1A, EPHB6, DSG2, GATAD2B, SLC20A2, PLCD1, RNF213, CFH,
GLUL, NUP205, BCL2L1, DHX30, GSPT1, RAB7A, PIGN, DSCAM, BICD1, CUL3, SGMS1, CLEC16A, CSE1L, NCOR1, PSMB2, UBE2G2, CNOT1, CENPK, SCG3, NDC1, DPP9, BLTP2, YY1, NGLY1, SEC24B,
ANKRD11, CASS4, AKAP8, MYLIP, PRKRIP1, GTF2I, RHOA, USP6NL, NUP155, SYMPK, PPM1F, NDUFAF2, RALGAPA1, EFTUD2, CD46, HLCS, ADAMTS14, SEC31A, THOC1, PLEC, CD2AP, GOLPH3, LCLAT1, AGO2, G2E3,
AFDN, UBR1, IMMP1L, PA2G4, SLC25A33, DNAJA3, DDI2, TRAF3, ASH1L, AIG1, ANKRD28, WDR70, MAPK14, ZYG11A, TPX2, SUGP2, MACF1, NVL, CKAP5, CAPZB, WT1, ERI3, PLOD1, SETD2, POLR2A,
FANCI, NFAT5, ARGLU1, MAPK8IP3, CDK13, NRDC, PIBF1, ZNF146, STAT5A, BUB1B, CTSH, SLF2, MACROD1, CCDC18, PARN, UIMC1, ITGB1, TMEM165, TGFBR3, FBL, TYW1B, METTL16, DHDDS, DHX9, TPR,
FAM13B, HSPG2, DDX10, MCM4, EIF3I, CDC73, ELOVL5, XPO4, ZNF326, ITGA5, PRR16, ASXL1, PFKFB4, PDCD11, PTK2, UBE2H, COMMD1, PRPF6, BTBD1, FASN, DOCK6, MRPS10, PSMA7, ANKS6, ALG8,
ZMYND8, STT3B, ZNF106, FRRS1, ARMH3, MAPKAPK5, SORT1, ETNK1, DIAPH3, SLC25A21, RABEP1, KIF4A, ACVR1, STK4, NAPG, NCK1, WDR12, PHB1, ACER3, GOLM2, DNAJC2, MYBL2, HS2ST1, MMAB, UGCG,
TPST2, ATG13, STK38, POLR1A, WDPCP, FAF2, SF3A3, TIMM44, PITPNB, SNU13, SLC37A3, CCT2, OCIAD1, CRADD, XPO6, BICRAL, NUP133, ELOF1, DIP2B, TAF1, SRMS, CCT4, KLHL18, BDP1, NUP54
